A549 DAPHNETIN 100NM 24H
Homo sapiens, Enrichr library Sciplex Drug Perturbation Signatures 2025

Set type: genes differentially expressed after treatment with a drug or compound
Resource: https://jaspar.elixir.no/

Up-regulated or higher (498):
PCDH9, KIF3B, AP1G1, PCM1, KRT18, UBE2G2, CAVIN1, NDUFS1, GLYR1, CBX1, PFN1, MMAB, SF3A3, RNF19A, VAC14, CEP78, NCOA2, ZNF45, SPTBN1, LRRFIP1, RPL27, RNF168, PTPN3, ZNF668, HNRNPU,
AGR2, DCBLD2, NRDC, VIM, PSME3IP1, RABGAP1, COBL, MYL12A, GIT1, WARS1, HELLS, RPL4, PTMS, CCND1, RHOBTB1, KDM5A, VCP, VPS13A, MRPS10, ECHS1, CEP83, STK24, SERPINH1, KNTC1, FAM120A,
TMSB10, PHB2, CENPB, ATP6V0A2, MRPS25, USP24, RPL19, RARB, EIF1, GNB1, SGMS1, ABL2, BRCA1, TMCO1, BCAP31, ATG10, ERBIN, PDZD8, ENOSF1, RRBP1, UBE4B, PCNX2, ALDH1A1, SET, NUCB1,
GRB2, DVL2, PANK2, PARP1, TNPO1, MAGT1, RBM17, SEC62, RPLP1, TKT, POLR2I, DNMT1, ECE1, CASP2, SAMD1, VDAC2, MTREX, RPS6, EIF3I, FN1, ARHGAP11B, MLEC, RPS27A, CENPV, AGL,
NSMCE2, INTS1, CPLX2, RNF115, RPS7, SMARCE1, PDIA6, STAG2, AURKB, FUS, H2AX, DIAPH3, DMWD, PPM1H, TBC1D9B, AKR1C1, HJURP, PDE4B, EIF3K, SPC25, AHNAK2, TCF12, MAP4, PAICS, CEP192,
LZTS2, SNX24, PABPC1, CAPZB, GFOD2, AGO2, RPL38, NEDD4L, CARM1, NOP56, ADAM10, RPL8, CTSD, SUPT16H, SMARCAD1, TLK1, FAM13B, IMMP2L, LRRC58, GPBP1, KAT6A, ASXL2, EXOC6, RPS27, SEC61A1,
STAT6, WDHD1, RB1, SAMD4B, SDHA, PTPRJ, NAP1L1, VPS72, TMPO, NQO1, METTL15, TMCC1, PITPNM2, CDC50A, MTMR3, MYO1E, PPP1R13B, HDGFL3, ACACA, SLC23A1, RPS3A, BSG, CAMK2D, EIF3B, BRI3BP,
UBL4A, FAT1, MUC5AC, UBE2I, S100A6, LMNB1, MCM7, STRBP, ILF3, CXXC1, GPX2, DNM2, PHB1, CAP1, SNRPB, SLF1, KTN1, WSB1, DNAJA1, NMT1, PKM, CALR, LSM14A, CD63, UQCRC2,
PIGL, CLMN, PUM3, DYNC1LI2, GAPDH, PRPF40A, URB1, TPT1, TTLL10, PLXNA2, THAP4, SGPP1, TXN2, NSA2, PHF20, CYB5B, QPCTL, NAT8, TRIM38, PTTG1IP, AKR1B10, MCM4, NUCKS1, PRAG1, POLK,
DHX29, NSD1, KIF18B, RPL32, ZNF106, IPO11, HSPBP1, ZC3H4, MYRF, SLC15A4, COX6B1, ACLY, IGSF11, DTYMK, SYNE2, EIF2B3, DGKH, DTL, XRCC6, PTPRM, NOL8, RPS18, COASY, SYNGR2, CYP2S1,
SNX9, TRAPPC12, MRTFA, SCAF11, MYL12B, MYDGF, LAMB3, MYADM, QRICH1, LOC112694756, PPIB, MEIS2, SIL1, IKBIP, SH3KBP1, TUBD1, PTEN, FKBP4, AHNAK, P3H4, ELF3, RPL15, ACD, CCT6A, VCAN,
REEP5, SSRP1, CAPNS1, CLDN2, GLG1, MORC4, MLF2, RPS3, UBE2R2, SEC24C, SNTB2, THADA, CMC2, APRT, UBE2N, MAP2K1, COX5A, CCDC80, CHD4, MISP, GSTP1, MRPS34, CENPF, KIF16B, SETD5,
ERCC3, SERPINA2, IQCB1, CHAF1A, PPP1CA, MRPL13, UQCRH, UBE2J1, THUMPD2, KMT2E, FBXL19, TMEM120B, FANCI, SLC6A6, RPS21, HNRNPD, DPYSL2, NDRG3, XPOT, CD151, CUL2, NSD3, SLC12A2, PRC1, GCLM,
FUBP1, RNF217, LNX1, ACTN4, H2AZ1, PPP5C, INTS10, MAP3K5, SERF2, TMBIM6, CDK5RAP2, COX4I1, ALDH3A1, OAZ1, NRIP1, CCDC88A, MRS2, CREB1, VCL, AKAP8L, PTK2, YWHAB, CARMIL1, BRIP1, TFPI2,
MUSK, TRIM56, LTBR, KDM4C, GABRB3, SMG1, RPL27A, CENPK, MFSD12, CCT8, MED15, AGFG1, HOOK3, TCERG1, HNRNPR, CCT7, SHTN1, R3HCC1L, SCMH1, PTMA, CDC27, COL5A2, KRT81, WDPCP, GPS2,
ENTPD6, LAMP1, PPDPF, HSP90AA1, TGOLN2, CHN1, RPL35A, SLC12A9, H1-3, RPL23A, SRP72, TLN1, ANAPC5, SFSWAP, COX8A, ALDH2, MRTFB, EVC, ATP8B1, KDM3B, IGF1R, RPL36, FADS2, ATP5F1B, TXNDC11,
TFDP1, ANXA1, HNF1A, DTNB, TK1, GNPDA1, ATAD2, RRM1, RAB11FIP3, ARL2, KRT8, UBE2Z, HDAC4, LNPK, ATP2A2, EIF4G3, CORO1B, LAPTM4B, AQR, MYO19, TMUB2, GTF2I, P4HB, CNIH1, COXFA4,
SEPTIN10, SCAP, RPL29, B4GALT5, SFI1, SLIT3, PHKA2, CUEDC1, LNPEP, MPG, CCT4, H1-10, KRT7, CDC42SE2, TGM2, NSD2, S100A4, CLPTM1, LMNB2, H3-3B, CEP350, ARF1, PARD6B, HECTD1, SRPK1,
DST, TRAPPC1, RBL1, MYO5C, NUP205, TOR1AIP2, SLCO3A1, THRB, EIF5AL1, CSE1L, NLK, AKR1C3, ECI1, LITAF, MTDH, S100A10, LGALS3BP, GCNT2, IQGAP2, LPCAT1, AOPEP, OS9, VSIG10, HEATR1, RPRD2,
NRCAM, FLNA, USP37, FILIP1, BNC2, DYM, SUZ12, NCOA4, ARGLU1, TUBB, FTL, AMMECR1, TBL1XR1, AGAP1, KRT19, NDE1, ARF3, SMURF1, PGAP2, PRDX5, SFTPA2, CLSTN1, DAG1

Down-regulated or lower (499):
ABCC1, ABCC3, ABCC4, ABHD3, ABL1, ABTB2, ABTB3, ACACB, ACAD10, ACBD3, ACSL3, ACTN1, ACVR1B, ACYP2, ADD3, AHI1, AKAP12, AKAP13, AKR1A1, AKR1C2, AKT3, ALCAM, ALDH3B1, ANK3, ANKS1A,
ANO10, ANXA4, APP, ARF4, ARHGAP18, ARHGAP26, ARHGEF2, ARHGEF28, ARID1B, ARID2, ARIH1, ARL15, ARMH3, ASAP1, ASH1L, ASPH, ATAD2B, ATP2B1, ATRX, ATXN1, ATXN3, AUTS2, BAIAP2L1, BAZ2B, BCAS3,
BCL2L1, BCL9L, BICC1, BICD1, BIRC6, BLTP3B, BMERB1, BMPR1B, BPTF, BRWD3, BTG1, C5, CA12, CACNA1D, CAMK1D, CAPN2, CCDC91, CDC42BPA, CDC42BPB, CDK12, CDK13, CDK17, CELSR1, CENPP, CERS6,
CHD7, CHGB, CHST11, CKAP5, CLIP2, CNNM2, CNTN1, CNTNAP3B, COL18A1, COL4A5, COPB1, CP, CPEB2, CPT1A, CREB3L2, CREBBP, CRK, CSGALNACT1, CSNK1A1, CST1, CSTPP1, CUL4A, CUX1, CYP24A1, CYRIB,
CYSTM1, DCDC2, DHRS3, DHX34, DIP2B, DNAH14, DNPEP, DSCAM, DTD1, DUSP4, DYNC1H1, DYNC1I2, DYRK1A, ECPAS, EEF1A1, EEIG1, EFNA5, EHBP1, ELP3, EML4, EPRS1, ERC1, ERGIC1, ERRFI1, ETS2,
EVA1C, EXOC4, FAF2, FAM168B, FAM222B, FANCA, FANCC, FAR1, FBL, FBXL17, FBXL2, FBXL20, FBXL7, FBXO11, FBXO34, FBXW7, FCGBP, FCHO2, FGD6, FGFR1, FHIT, FKRP, FLVCR1, FOSL1, FOXK1,
FOXN2, FRMD3, GATAD2A, GATAD2B, GBE1, GCLC, GIGYF2, GLS2, GMDS, GNAI1, GNAS, GOLM1, GPCPD1, GPR39, GPRC5A, GRAMD1A, GSE1, GSR, GTF2IRD1, GULP1, HEATR5A, HECW1, HERC4, HIBCH, HIP1,
HIPK3, HMGCS1, HNRNPUL1, HSPA9, IGF2BP3, IGFBP4, INO80, INTS9, ITCH, ITGB1, ITGB4, ITGB5, JMJD1C, KANSL1, KANSL2, KCNT2, KHDRBS1, KIF13A, KIF1B, KIFC3, KLF5, KLHDC4, KMT2C, KMT5B, KRIT1,
LARP1, LARP4B, LGR4, LHFPL2, LIMCH1, LIN9, LIPH, LLGL2, LMTK2, LPGAT1, LRCH3, LRMDA, LRPPRC, LRRFIP2, LUC7L3, MACROD2, MAD1L1, MAGED1, MAML3, MAP3K1, MAP3K14, MAP3K8, MAU2, MBD5, MDM2,
MED13, MED13L, MFHAS1, MGAT5, MGLL, MICU2, MITF, MKLN1, MLLT10, MLLT3, MORF4L1, MPRIP, MTCL1, MTUS1, MYH10, MYO18A, MYO5A, MYO9B, MYOF, N4BP2L2, NAMPT, NBEA, NCEH1, NCOA3, NCOA7,
NECTIN2, NEDD4, NEMF, NFE2L2, NFIB, NFX1, NHSL1, NPRL3, NR1D2, NR4A1, NRG1, NRP1, NRP2, NT5C2, NTN4, NUFIP2, NUMB, NUP153, OPA3, OPHN1, OSBPL10, OSGIN2, PACS1, PALLD, PAPPA,
PAQR5, PARD3B, PARVB, PATJ, PAWR, PCDHB16, PCNX1, PCSK5, PDE10A, PDE3A, PDE4D, PDHX, PHF21A, PHIP, PHYKPL, PI4KA, PICALM, PIGF, PIK3C2A, PITPNA, PKN2, PLAUR, PLCB1, PLCB4, PLCH1,
PLD3, PLEC, PLEKHA5, PLIN3, POC1B, POLR2B, PPARA, PPIG, PRKCA, PRKRIP1, PRRC2B, PSME4, PTBP3, PTGR1, PTPN12, PTPRF, PTPRK, PUM2, QKI, QSER1, R3HDM2, RAB1A, RAB28, RAB6A, RAPH1,
RB1CC1, RBFOX3, RBM19, RBM20, RBM26, RBM39, RBM47, RBM6, RBMS1, RDX, REEP3, REPS1, RERE, RETREG3, RFX2, RFX7, RHOA, RHOF, RHOQ, RHPN2, RNASE12, RNF103-CHMP3, RNF145, RNF170, RNF213,
RNF38, ROCK2, RPS20, RRP12, RSF1, RSPO3, RTN4RL2, SAMD5, SBF2, SCAF1, SCAPER, SEC11A, SEC24B, SEC31A, SEMA3C, SEPTIN9, SERPINE1, SETBP1, SF3B3, SFXN5, SH3D19, SHANK2, SKIL, SLC1A5, SLC20A2,
SLC22A23, SLC22A3, SLC25A21, SLC25A37, SLC25A43, SLC2A13, SLC35F3, SLC45A4, SLC4A7, SLC7A1, SLC7A5, SLMAP, SMAD2, SMAD3, SMIM44, SNX25, SPAG9, SPG11, SPNS1, SPPL2A, SPRED1, SPRED2, SQSTM1, SREBF1, SREBF2,
SRSF4, SSH1, SSH2, ST3GAL2, ST3GAL3, STAT3, STK39, STXBP4, SUMF2, SUSD6, SYT17, SZRD1, TAF1B, TANGO6, TANK, TAOK3, TASOR2, TBC1D5, TBC1D8, TBCE, TBL1X, TEAD1, TFCP2, TGFBI, THSD4,
THSD7A, TLE1, TM4SF4, TM9SF2, TMEM33, TMEM41B, TMOD3, TMTC2, TNFRSF1A, TNRC18, TOP1, TPM1, TPM4, TPST1, TPX2, TRIO, TSPAN14, TTC19, TTC28, TTC3, TXLNG, TXNRD1, UACA, UBAP2, UBE2E2,
UBE2H, UBR4, UBXN4, UEVLD, UNK, URI1, USP15, USP32, USP34, USP36, USP45, USP47, USP48, USP53, USP9Y, UTY, VASP, VMP1, VPS13B, VPS53, VPS54, WAC, WASF2, WDR20, WDR33,
WDR43, WDR59, WDR89, WWC1, WWP1, WWTR1, XRCC5, XXYLT1, YAP1, YBX3, YIPF4, YIPF5, YWHAE, ZBTB20, ZCCHC7, ZFR, ZFYVE9, ZKSCAN1, ZNF518A, ZNF638, ZNF721, ZNRF1, ZSWIM6, ZSWIM7
